Organism: Homo sapiens
Source: Enrichr library LINCS L1000 Chem Pert
Set type: genes differentially expressed after treatment with a drug or compound
Resource: https://clue.io/

Up-regulated or higher (123):
EP400, HTR5A, CDC20, CORO1A, HS2ST1, PLPBP, ATP6AP2, TFCP2, HUS1, CDS2, PTGES, CA12, PRG4, FOXC2, CRH, PAGR1, PNP, PRCP, CCND1, IGHM, TCP10L3, BEX4, TDRD3, IGLL1, CYP2R1,
KLHL27, ZNF329, PLA2G2E, DCTD, IFT74, NSG2, KCNMA1, BATF, CCDC59, NR0B1, TCTA, CFAP45, EHD2, BCL7C, CPNE6, CFH, NAXD, NPHP4, CLCN7, TM4SF4, NPM1, IPPK, EI24, TCF20, ATOSB,
CBFA2T2, POU3F2, CLDN18, AGO2, TAF1A, FUS, CACNB2, ENDOU, MIS18A, MET, ABL1, COL1A1, DLGAP1, SPP1, COPS8, CACNA1D, CD44, IL17RC, NUSAP1, EDA, L1CAM, CCKBR, CAPG, APBB2, DST,
ARHGAP28, H2AX, DIMT1, ATXN2L, IDH3B, MSX1, IL16, PTK2B, ZNF586, ARHGDIA, KDM4A, ISL1, DSG2, NOTCH1, CCND2, CLEC16A, HSPA1L, IFNGR1, TCF21, PATJ, STUM, SPIDR, TCP11L1, ADAMTS8, IL13RA1,
CHRDL1, EPHB2, HUNK, ADK, DPYSL4, KIF18B, LAP3, SHTN1, AVEN, GGA2, C11orf71, CHRND, ICA1, CLPX, NR0B2, TIMP3, CYP1A2, DLGAP4, OLFML2B, LMO4, GHR, TJP1, COPS7B

Down-regulated or lower (152):
DUSP4, FGFR2, AQP7, SATB1, DCK, RRP8, B3GALT1, LINC00574, GABRR2, HTATSF1, HLA-DMA, ZSCAN12, ZNHIT1, CASKIN2, IKBKB, OXA1L, BABAM2, VPS72, CD209, DNAJB4, RECK, CDKL5, CHD7, UBE3B, EVA1B,
CES3, CALM1, STX1A, CDH18, EHMT1, PIN1, AAK1, AASDHPPT, SHB, DEGS1, SH3BP5, GAA, BICD2, CCL5, CAD, ZYX, ARID1A, AQP1, APAF1, GPR161, HBB, EML3, ESRRG, STAT5B, CCDC33,
ADGRB3, ZPBP, ALOX5AP, KYAT3, ZP2, GFER, POP4, GFI1B, FAM120A, ARL3, CUL4B, DUSP3, C2CD2, CPLANE1, COPE, LINC01558, ANKRD2, TXNL4B, DNAJB6, ZRSR2, DDX3X, ABCC5, EIF4A1, SRC, DYRK1B,
PTPN1, HDAC6, ALX3, ARID5A, EIF4B, ZNF862, BLK, HCN2, COL10A1, JMJD6, OXCT1, NUS1P3, NPRL2, ZNRF4, LINC00652, ABCC6, CDV3, DPY19L2P2, SGF29, ASB1, COL4A3, AP3S2, HLA-DRA, CCDC92, ATP6V1D,
CENPE, FADS3, HSD17B11, CHL1, DPYD, CLN3, C2, POU4F2, GAPDH, PIGB, MAPKAPK2, CDC42EP4, GAR1, ARMC8, POLR1HASP, DNPH1, GPAA1, KNOP1, DNTTIP2, ZNF84, MACF1, HMGCS1, BDH2, ADAM5, CDC25B,
EXOSC4, ALDH4A1, MYL9, BLCAP, ACTB, CDKN2D, COL8A1, PLK1, ARHGAP25, DAXX, TIMM17B, FN1, ARF1, ARHGEF40, PAICS, CHP2, EED, TPD52L2, ZNF839, DEPDC5, PGRMC1, DHRS2, FAM120C, BNC1, CACNB1,
ARF5, LINC01565

Gene list: CPC008 A375 24H-trichostatin a-10.0
